Set: LJP005 PC3 24H-SU-11274-10
Species: Homo sapiens
Database: Enrichr library LINCS L1000 Chem Pert
Set type: genes differentially expressed after treatment with a drug or compound
Resource: https://clue.io/

Up-regulated or higher (75):
AGR2 AKAP12 ALDOC ANXA3 ATP2B4 CCL5 CDH1 CDKN1A CETN2 CFB CHRDL1 CXCL9 CYP51A1 DHCR24 DHCR7 DNM1L DSP DUSP1 DYNLT1 DYNLT3 EPCAM FABP4 FADS1 FDFT1 FHL1
FXYD3 GPX1 H1-2 H2AC6 H2AC8 H2BC12 H2BC12L H2BC5 HMGCS1 HOPX IDI1 IL32 INSIG1 KRT18 KRT7 KRT8 LCN2 MAGEA3 MAGEA6 MSLN MSMO1 MSRB2 MVP MXRA7 MYO6
NQO1 NSDHL PCK2 PCP4 PRSS8 S100A14 S100P SC5D SCD SCNN1A SEL1L3 SERPINB1 SERPINB6 SFN SFTPA2 SLC15A2 SPAG4 SPINT2 SQLE TARP TFF1 TFF3 TNNT1 TSPAN13 ZNF652

Down-regulated or lower (21):
- SLC29A1 (solute carrier family 29 member 1 (Augustine blood group))
- EFEMP1 (EGF-like fibulin extracellular matrix protein 1)
- RGCC (regulator of cell cycle)
- PCCB (propionyl-CoA carboxylase subunit beta)
- JADE2 (jade family PHD finger 2)
- CXCL8 (C-X-C motif chemokine ligand 8)
- EFHD1 (EF-hand domain family member D1)
- U2AF1 (U2 small nuclear RNA auxiliary factor 1)
- QKI (QKI, KH domain containing RNA binding)
- KAT6B (lysine acetyltransferase 6B)
- CDKN2C (cyclin dependent kinase inhibitor 2C)
- ANP32A (acidic nuclear phosphoprotein 32 family member A)
- ABCC5 (ATP binding cassette subfamily C member 5)
- DKK1 (dickkopf Wnt signaling pathway inhibitor 1)
- CD44 (CD44 molecule (IN blood group))
- SLIT2 (slit guidance ligand 2)
- CHN1 (chimerin 1)
- IGFBP5 (insulin like growth factor binding protein 5)
- DCT (dopachrome tautomerase)
- MAMLD1 (mastermind like domain containing 1)
- MLANA (melan-A)
